# RNF169

Organism: Homo sapiens
Source: CM4AI KOLF21J CRISPRi Gene Perturbation Atlas, Harmonizome

Up-regulated genes (277):
AADACL3, ACSL6, ADAM10, ADGRF5, ADTRP, AGR2, AGXT2, AKAP11, AKR1B15, AKR7L, ALDH9A1, ALPG, ANGPT1, ANKRD53, AQP8, ARHGAP26, ARSG, ASGR1, ATP13A5, ATP2A3, ATP5MGL, AVPR1B, AWAT1, AXDND1, BARX1,
BMP3, BRD10, C12orf75, C1orf87, C2orf81, C4orf50, C5orf63, C6orf52, C7, CASQ1, CCDC177, CCDC88B, CCN1, CD38, CDC20B, CEACAM6, CENPC, CFAP276, CFAP52, CFAP74, CGREF1, CHD3, CHGB, CHRNA10, CIART,
CIMAP1D, CIROZ, CITED1, CLEC4C, CLPSL1, COL6A5, COX7B2, COX8C, CPLANE2, CRYGB, CSMD3, CSTL1, CTTNBP2NL, CXorf58, DHDH, DLK1, DPPA3, EBF2, EFCC1, EIF2B1, EPHA7, ETV2, FAM161B, FAM174B, FBLIM1,
FBXW12, FCRLB, FGF16, FGF23, FMO2, FOXE1, FOXN4, FSHR, GALR3, GBX1, GCKR, GGACT, GJB1, GLB1L, GLRA3, GNRH2, GP1BA, GPD1, GSTT4, H1-6, H4C15, HAPLN2, HEATR9, HES7, HIPK4,
HTD2, HTR6, IAPP, IFIT2, IFT74, IL11, INCA1, INHBC, INTS14, IQCF1, ITGA8, ITIH4, KCNE4, KCNMB1, KLF7, KLHL34, KLHL6, KLK5, KLK7, KMT2C, KMT5C, KNG1, LAMB4, LCN2, LENEP,
LEP, LGR5, LHX2, LILRB3, LOC107986837, LRIF1, LRRC3, LTO1, LY6G6D, LYZL1, MAD2L1BP, MAEL, MAGEA3, MAP2K4, MAP3K12, MAPK11, MC5R, MPL, MROH7, MS4A4E, MUC17, MYOC, NAP1L2, NCK2, NDST4,
NECTIN4, NHSL1, NIPSNAP3B, NKX6-3, NLRP3, NNMT, NPAP1, NPFF, NPIPB15, NPSR1, NRN1, NTRK1, NUTM2B, OCSTAMP, OFD1, OPN1SW, OPTC, OR2AG2, OR2B6, OR51T1, OR7D2, OSBPL10, OTOF, P2RX6, P2RY13,
P2RY6, PCDHA12, PCDHA6, PCDHA8, PCDHB16, PCDHGA2, PHOX2A, PIRT, PIWIL3, PLA2G10, PLIN1, PNMA2, PNMA5, POF1B, POU4F1, PPIP5K2, PRELP, PRG2, PRRG2, PRRT1B, PRSS21, PSCA, PSMD8, PTPN20, RAB40A,
RAD51AP2, RAG2, RAPGEF5, RAPSN, RBM44, REEP1, REP15, RIMBP2, RIPPLY2, RNF113B, RNF17, ROCK1, RPL3L, S100Z, SAMD7, SCEL, SCNN1B, SELL, SIRPG, SLC2A2, SLC39A2, SMLR1, SPATA31A1, SPDEF, SPG11,
SPINK4, SPINK9, STEAP4, SYCP1, TAAR1, TAP1, TAPT1, TBPL2, TCL1A, TEKT1, TEKT2, TEX12, TEX26, TGM6, THAP7, TIE1, TM4SF19, TMEM150B, TMEM191C, TMEM235, TMPRSS13, TMSB15B, TNFSF10, TNRC18, TRIM42,
TRIM77, TRPC4AP, TRPV2, TSGA10IP, TSPAN1, TSPAN19, TSPAN5, TTC29, UGT1A1, UPB1, USP50, VCX3B, VENTX, WBP4, WDR87, YPEL5, ZAN, ZBED11, ZC3H11D, ZFAND3, ZIC4, ZNF3, ZNF415, ZNF544, ZNF587B,
ZNF718, ZSCAN5A
